Organism: Homo sapiens
Source: Enrichr library LINCS L1000 Chem Pert
Set type: genes differentially expressed after treatment with a drug or compound
Resource: https://clue.io/

Up-regulated or higher (84):
- ACAT2 (acetyl-CoA acetyltransferase 2)
- ACP3 (acid phosphatase 3)
- ACP5 (acid phosphatase 5, tartrate resistant)
- ALDOC (aldolase, fructose-bisphosphate C)
- ARG2 (arginase 2)
- ASCL1 (achaete-scute family bHLH transcription factor 1)
- BEX1 (brain expressed X-linked 1)
- CD36 (CD36 molecule (CD36 blood group))
- CPS1 (carbamoyl-phosphate synthase 1)
- CYP51A1 (cytochrome P450 family 51 subfamily A member 1)
- DDX3Y (DEAD-box helicase 3 Y-linked)
- DHCR24 (24-dehydrocholesterol reductase)
- DHCR7 (7-dehydrocholesterol reductase)
- DNM1L (dynamin 1L)
- DTX4 (deltex E3 ubiquitin ligase 4)
- EBP (EBP cholestenol delta-isomerase)
- EIF1AY (eukaryotic translation initiation factor 1A Y-linked)
- ELOVL6 (ELOVL fatty acid elongase 6)
- ENO2 (enolase 2)
- ENPP2 (ectonucleotide pyrophosphatase/phosphodiesterase 2)
- EPHA3 (EPH receptor A3)
- ERG28 (ergosterol biosynthesis 28 homolog)
- FADS1 (fatty acid desaturase 1)
- FADS2 (fatty acid desaturase 2)
- FASN (fatty acid synthase)
- FDFT1 (farnesyl-diphosphate farnesyltransferase 1)
- FDPS (farnesyl diphosphate synthase)
- FSD1 (fibronectin type III and SPRY domain containing 1)
- FXYD3 (FXYD domain containing ion transport regulator 3)
- GABRP (gamma-aminobutyric acid type A receptor subunit pi)
- GFOD1 (Gfo/Idh/MocA-like oxidoreductase domain containing 1)
- GLO1 (glyoxalase I)
- GNPDA1 (glucosamine-6-phosphate deaminase 1)
- GPNMB (glycoprotein nmb)
- HLA-B (major histocompatibility complex, class I, B)
- HMGCR (3-hydroxy-3-methylglutaryl-CoA reductase)
- HMGCS1 (3-hydroxy-3-methylglutaryl-CoA synthase 1)
- HPGD (15-hydroxyprostaglandin dehydrogenase)
- HSD17B12 (hydroxysteroid 17-beta dehydrogenase 12)
- IDI1 (isopentenyl-diphosphate delta isomerase 1)
- IGF2BP3 (insulin like growth factor 2 mRNA binding protein 3)
- INSIG1 (insulin induced gene 1)
- ITGAE (integrin subunit alpha E)
- KDM5D (lysine demethylase 5D)
- KLK10 (kallikrein related peptidase 10)
- KLK6 (kallikrein related peptidase 6)
- KLK8 (kallikrein related peptidase 8)
- LAMP1 (lysosome associated membrane protein 1)
- LDLR (low density lipoprotein receptor)
- LEPR (leptin receptor)
- LMO4 (LIM domain only 4)
- LSS (lanosterol synthase)
- MME (membrane metalloendopeptidase)
- MMP12 (matrix metallopeptidase 12)
- MSMB (microseminoprotein beta)
- MSMO1 (methylsterol monooxygenase 1)
- NDRG4 (NDRG family member 4)
- NEFH (neurofilament heavy chain)
- NPC2 (NPC intracellular cholesterol transporter 2)
- NSDHL (NAD(P) dependent 3-beta-hydroxysteroid dehydrogenase NSDHL)
- NUPR1 (nuclear protein 1, transcriptional regulator)
- OLFM4 (olfactomedin 4)
- PIR (pirin)
- PNPLA3 (patatin like domain 3, 1-acylglycerol-3-phosphate O-acyltransferase)
- PSMB8 (proteasome 20S subunit beta 8)
- PTGS2 (prostaglandin-endoperoxide synthase 2)
- RALGDS (ral guanine nucleotide dissociation stimulator)
- RDH11 (retinol dehydrogenase 11)
- RHOQ (ras homolog family member Q)
- SC5D (sterol-C5-desaturase)
- SCD (stearoyl-CoA desaturase)
- SFRP1 (secreted frizzled related protein 1)
- SIRPA (signal regulatory protein alpha)
- SLC2A3 (solute carrier family 2 member 3)
- SLC2A6 (solute carrier family 2 member 6)
- SPP1 (secreted phosphoprotein 1)
- SQLE (squalene epoxidase)
- SREBF2 (sterol regulatory element binding transcription factor 2)
- STX3 (syntaxin 3)
- STXBP1 (syntaxin binding protein 1)
- TFAP2A (transcription factor AP-2 alpha)
- TKT (transketolase)
- UGDH (UDP-glucose 6-dehydrogenase)
- WLS (Wnt ligand secretion mediator)

Down-regulated or lower (49):
CYTH1, LEF1, TPM1, EIF5, CDH2, CCR7, XIST, EGR2, THAP11, DKK1, LOXL1, IRX5, DUSP1, PTMA, THBS1, IFRD2, DHRS2, SOX9, LTF, TGFBI, S100A10, CEP15, CCN2, KDELR2, THBD,
BAMBI, FKBP11, SPATS2L, COL1A1, SORL1, C6orf62, SERPINE1, MYCBP, COL5A1, NPTX2, TNC, PLAT, CXCL12, MAPK13, LYZ, COL3A1, PIK3R1, GLIPR1, SLC7A6, COL15A1, POSTN, NR4A2, BAG3, ZBTB38

Set: LJP006 A549 24H-nintedanib-10
